Organism: Homo sapiens
Source: Enrichr library RNAseq Automatic GEO Signatures Human
Set type: genes differentially expressed between conditions of a GEO RNA-seq study

Up-regulated or higher (250):
GM2A, TMBIM1, ADAM9, LPL, FCHO2, TPP1, SLC7A11, MYOF, CD74, TGFBI, VIM, ASPH, JAKMIP2, RNF13, MTCO1P40, CD4, IFI30, OSBPL8, ARL4C, TIMP3, HAVCR2, NRP2, KRT1, PRXL2B, EMP1,
FCER1G, MITF, ANXA2, SLC6A6, MMP2, RNASE1, CD59, CD9, GLUL, MS4A4A, LAPTM5, CD36, ITGA3, SOD2, CYP27A1, HMOX1, LPIN1, DOCK4, SLC15A3, C1QC, CTSZ, TPSB2, NFE2L2, NCEH1, LAMP1,
KLF6, FMNL2, LITAF, COL6A2, IQGAP1, LIMS1, SPRED1, ABCA1, GPRIN3, MGLL, ITGB1, SGK1, CSTB, CLTC, MREG, ACP5, RAP2A, CREG1, SOAT1, A2M, PLEKHB2, TDP2, PLXNC1, LRP1, DAB2,
CORO1C, FDX1, HIF1A, SQSTM1, MMP14, MYO1D, SGTB, BCAT1, NPC1, CD109, CYP1B1, PDE4DIP, DPP4, LGMN, NPL, MARCKS, PLD3, SCARB2, ABCC5, C1QB, MAFB, CD276, TTYH3, SLC38A6, ASAH1,
F13A1, GLA, CAPN2, PRNP, FPR3, SLAMF7, CPA3, S100A10, ACP2, PRDX1, CD14, CCR1, C1QA, PSAP, SPP1, LSP1, ZFP36L1, LIPA, ANPEP, DRAM1, ARHGAP31, MRC1, CPM, LHFPL2, PLEKHO2,
GNPTAB, HPGD, ZFYVE16, PI4K2A, ATP6V1A, FTL, IVNS1ABP, FUCA1, SNX10, JUN, MTND1P23, HLA-DQA1, CD83, ATP13A3, CCL2, TNFAIP2, TNS1, TFRC, TUBA1A, MSR1, IDS, EPAS1, FTH1, PLAU, SIRPA,
CAPG, FCGR2B, CD163, ITGAM, FABP5, SPARC, HLA-DRB1, PLXDC2, MYO1E, CTSS, DMXL1, PLBD2, TXNRD1, HS3ST2, S100A11, PFKFB3, ATP6V1B2, TNS3, SH3PXD2B, CSF1, AP1S2, TIMP2, ATP6V0A1, APOE, PAM,
GPNMB, ECM1, CHI3L1, RAB42, SELENOP, CALU, C3AR1, LGALS3, CD84, AHNAK, MFSD1, PIK3AP1, MMP9, CDKN1A, B3GNT2, CYB561A3, PLXNA1, MS4A2, VWA5A, SDCBP, SLC37A2, KCTD12, SLC26A11, PLA2G7, CTSD,
ANXA5, GNS, CTSB, PLA2G15, SLFN5, CA2, ADAMDEC1, DNAAF9, IGF2R, SDC2, SLCO2B1, DENND4C, ICAM1, HLA-DRB5, LACC1, EMILIN2, SLC31A1, CD44, SLAMF8, CYFIP1, GRN, NRP1, LPXN, ALCAM, CALM3,
CTSL, ACE, APLP2, ATP1B1, PPT1, MYO5A, ITGAX, CD68, NABP1, CTSH, HLA-DRA, FNIP2, PLIN2, ANXA4, TRPV2, MYO1C, C5AR1, VAT1, SCD, NLN, HEXB, RPS6KA2, RGL1, CEMIP2, CAST

Down-regulated or lower (250):
AK2, ANKRD13D, ANP32B, ANP32E, ANXA3, ARHGDIB, ARID3A, ATAD2, ATP2A3, AZU1, BAHCC1, BEX1, BPI, BST1, BUB1B, C1QBP, CALR, CCDC88B, CCNA2, CD24, CDCA5, CDCA7, CEACAM6, CEACAM8, CENPF,
CHCHD2, CLEC10A, CLEC11A, CLEC12A, CNTRL, CORO1A, CPNE1, CSF3R, CST7, CSTA, CTSG, DDX11, DHFR, DUT, EEF1A1, EEF1B2, EEF1G, EEF2, ELANE, ENO1, EPX, ERLIN1, FAM107B, FANCI, FAU,
FBL, FCN1, FDFT1, FEN1, FES, FPR2, FUBP1, FUS, FUT4, GAPDH, GCA, GFI1, GOLGA8N, GRK2, H2AZ1, HBG2, HDGF, HMGA1, HMGB1, HMGB2, HMGN1, HMGN2, HNRNPA1, HNRNPA2B1, HNRNPAB,
HNRNPD, HNRNPH1, HP, HSH2D, HSPD1, ICAM3, IGF2BP3, ILF3, IMPDH2, ITM2C, KBTBD11, KIF2C, LBR, LIG1, LILRA2, LMNB1, LRRC75A, LTF, MCEMP1, MCM2, MCM3, MCM4, MCM5, MCM6, MCM7,
MKI67, MLC1, MNDA, MPO, MS4A3, MSRB1, MYB, MYBL2, MYC, NASP, NBEAL2, NCAPD2, NCAPD3, NFE2, NKG7, NOP56, NPM1, NUCB2, NUCLEOLIN, NUP210, NUSAP1, ODC1, PA2G4, PADI4, PCLAF,
PCNA, PLAC8, PLK1, PNP, POLD1, POLE, POLQ, PPIB, PRAM1, PRDX5, PRG2, PRKDC, PRSS57, PRTN3, PTMA, PTPN7, RAB27A, RAB44, RACK1, RAN, RANBP1, RASGRP2, RFLNB, RNASE2, RPL10,
RPL10A, RPL11, RPL12, RPL13, RPL13A, RPL14, RPL15, RPL18, RPL18A, RPL19, RPL21, RPL22, RPL23, RPL23A, RPL24, RPL26, RPL27, RPL27A, RPL28, RPL29, RPL3, RPL30, RPL31, RPL32, RPL35,
RPL35A, RPL36, RPL36A, RPL37, RPL37A, RPL4, RPL41, RPL5, RPL6, RPL7, RPL7A, RPL8, RPL9P8, RPLP0, RPLP1, RPLP2, RPS10, RPS11, RPS12, RPS13, RPS14, RPS15, RPS15A, RPS16, RPS17,
RPS18, RPS19, RPS2, RPS20, RPS21, RPS23, RPS25, RPS26, RPS27A, RPS28, RPS29, RPS2P5, RPS3, RPS3A, RPS4X, RPS5, RPS6, RPS7, RPS8, RPS9, RPSA, RRM1, RRM2, S100A8, S100A9,
SERPINB1, SERPINB10, SET, SLCO4C1, SORL1, SRGN, SRPK1, SSRP1, STMN1, TACC3, TENT5A, TESC, TFDP1, THBS1, TK1, TKT, TOP2A, TSPOAP1, TTN, TUBB, TYMS, UHRF1, VRK1, XBP1, ZWINT

Set: Antibodies Convert Trafficking Microglia-Like GSE107006 2
Study: GSE107006
